Ralimetinib dimesylate_SW 900
Homo sapiens, Harmonizome dataset Tahoe Therapeutics Tahoe 100M Perturbation Atlas

Ralimetinib dimesylate perturbation in SW 900 cell line (Tahoe Therapeutics)

Set type: drug perturbation
Association: gene-drug perturbation associations by differential expression of gene following drug perturbation
Measurement: gene expression by RNA-seq

Increased expression (100):
FAM13A NAMPT HIF1A RNF145 PRRC2C HNRNPH1 OGA UGCG NAP1L1 NPM1 TXNIP SSBP2 SPTBN1 HELZ PNISR FHIP1A RPS12 ZNF292 NEK7 SEC23A YBX3 SREK1 LUC7L3 FBXL5 TENT2
CDC73 TRIO WAC SLC25A37 COPA SUCO PRELID2 KMT2C WDR43 DHX15 RB1CC1 POLR2B ERO1A NFAT5 GPRC5A KMT2E RICTOR MT2A MLLT10 RPS3 RBM39 HNRNPU UBA6 ANKRD28 WTAP
RBPJ CD46 CREBRF DSCAM MAP4K5 MNAT1 NUP58 SLTM ELF2 ARHGAP12 TFG COG5 RBM25 SINHCAF VIRMA EYA1 CHD1 USP3 EIF3A TNPO3 RAD23B NFKBIA SEPTIN7 PUM2 ABCA5
XPO1 BCLAF1 SUPT5H MYO1B USP33 KCTD3 PELO MIER1 NFKB1 GBE1 LIFR ORC4 IWS1 HNRNPH3 RAB8B NCKAP1 PPP1CB EGLN1 CDK19 AVL9 KTN1 P4HA1 MIS18BP1 TIAL1 RC3H1

Decreased expression (100):
- GAPDH (glyceraldehyde-3-phosphate dehydrogenase)
- PTGS2 (prostaglandin-endoperoxide synthase 2)
- NRG1 (neuregulin 1)
- FN1 (fibronectin 1)
- HMGA2 (high mobility group AT-hook 2)
- HSPA5 (heat shock protein family A (Hsp70) member 5)
- HSP90B1 (heat shock protein 90 beta family member 1)
- CANX (calnexin)
- SQSTM1 (sequestosome 1)
- ASPH (aspartate beta-hydroxylase)
- ITGA2 (integrin subunit alpha 2)
- GLIS3 (GLIS family zinc finger 3)
- ITGA1 (integrin subunit alpha 1)
- FTH1 (ferritin heavy chain 1)
- VCL (vinculin)
- P4HB (prolyl 4-hydroxylase subunit beta)
- EXT1 (exostosin glycosyltransferase 1)
- CXCL8 (C-X-C motif chemokine ligand 8)
- EFNA5 (ephrin A5)
- RAI14 (retinoic acid induced 14)
- ACTG1 (actin gamma 1)
- CYP1B1 (cytochrome P450 family 1 subfamily B member 1)
- PHLDA1 (pleckstrin homology like domain family A member 1)
- IFI27 (interferon alpha inducible protein 27)
- PTMA (prothymosin alpha)
- TMSB4X (thymosin beta 4 X-linked)
- HLA-B (major histocompatibility complex, class I, B)
- SYT1 (synaptotagmin 1)
- POTEF (POTE ankyrin domain family member F)
- PLIN2 (perilipin 2)
- IGFBP3 (insulin like growth factor binding protein 3)
- ERRFI1 (ERBB receptor feedback inhibitor 1)
- DCBLD2 (discoidin, CUB and LCCL domain containing 2)
- AEBP2 (AE binding protein 2)
- S100A6 (S100 calcium binding protein A6)
- LOXL2 (lysyl oxidase like 2)
- ZC3HAV1 (zinc finger CCCH-type containing, antiviral 1)
- NRP1 (neuropilin 1)
- AKAP12 (A-kinase anchoring protein 12)
- TM4SF1 (transmembrane 4 L six family member 1)
- ASH1L (ASH1 like histone lysine methyltransferase)
- H1-0 (H1.0 linker histone)
- UBC (ubiquitin C)
- GRB10 (growth factor receptor bound protein 10)
- KCNMA1 (potassium calcium-activated channel subfamily M alpha 1)
- PALLD (palladin, cytoskeletal associated protein)
- LIMCH1 (LIM and calponin homology domains 1)
- LOC112694756 (uncharaterized LOC112694756)
- OSMR (oncostatin M receptor)
- MAP1B (microtubule associated protein 1B)
- TMEM156 (transmembrane protein 156)
- PLCB1 (phospholipase C beta 1)
- NDRG1 (N-myc downstream regulated 1)
- TGFA (transforming growth factor alpha)
- FTL (ferritin light chain)
- S100A10 (S100 calcium binding protein A10)
- ZFP36L1 (ZFP36 like 1 zinc finger CCCH-type)
- FBXO11 (F-box protein 11)
- TMSB10 (thymosin beta 10)
- IER3 (immediate early response 3)
- SFTPA2 (surfactant protein A2)
- APBB2 (amyloid beta precursor protein binding family B member 2)
- AGAP1 (ArfGAP with GTPase domain, ankyrin repeat and PH domain 1)
- PDE4D (phosphodiesterase 4D)
- CPEB4 (cytoplasmic polyadenylation element binding protein 4)
- GNB1 (G protein subunit beta 1)
- TFPI (tissue factor pathway inhibitor)
- SCD (stearoyl-CoA desaturase)
- SLC38A2 (solute carrier family 38 member 2)
- KCNQ5 (potassium voltage-gated channel subfamily Q member 5)
- BICD1 (BICD cargo adaptor 1)
- MAML2 (mastermind like transcriptional coactivator 2)
- RABGEF1 (RAB guanine nucleotide exchange factor 1)
- INTS6 (integrator complex subunit 6)
- CD55 (CD55 molecule (Cromer blood group))
- RRBP1 (ribosome binding protein 1)
- SFRP1 (secreted frizzled related protein 1)
- TNS3 (tensin 3)
- AHNAK (AHNAK nucleoprotein)
- RPS11 (ribosomal protein S11)
- TSC22D1 (TSC22 domain family member 1)
- CDH11 (cadherin 11)
- CALU (calumenin)
- PRKCA (protein kinase C alpha)
- CUX1 (cut like homeobox 1)
- ARF1 (ARF GTPase 1)
- IRF2BP2 (interferon regulatory factor 2 binding protein 2)
- RAB31 (RAB31, member RAS oncogene family)
- LOX (lysyl oxidase)
- EIF1 (eukaryotic translation initiation factor 1)
- ENO1 (enolase 1)
- ATP1B1 (ATPase Na+/K+ transporting subunit beta 1)
- PDLIM5 (PDZ and LIM domain 5)
- SERPINE2 (serpin family E member 2)
- GFPT1 (glutamine--fructose-6-phosphate transaminase 1)
- CRK (CRK proto-oncogene, adaptor protein)
- ATXN1 (ataxin 1)
- SLC35F3 (solute carrier family 35 member F3)
- CLIP2 (CAP-Gly domain containing linker protein 2)
- HPCAL1 (hippocalcin like 1)
